Organism: Homo sapiens
Source: Harmonizome dataset NIBR DRUG-seq U2OS MoA Box Gene Expression Profiles
Set type: drug perturbation
Association: gene-drug perturbation associations by differential expression of gene following drug perturbation
Measurement: gene expression by RNA-seq

Increased expression (87):
ATP6V0B, GUK1, CRYAB, LDHB, C19orf33, BLVRB, NNMT, UBC, MYL2, RPS9, RPL18A, KRT18, MT2A, SLC3A2, HDAC5, RPL28, FAU, NPC2, PSME1, CD63, TIMP1, PTP4A3, MZT2B, SDF2L1, MYL12B,
ITGB5, RPL30, TUBB4B, UBB, LGALS1, YWHAB, RPS19, RPL19, PFDN5, SSR4, POLR2G, COX14, MYL12A, GSTO1, RPL35, ATP5F1A, UBA52, RPS18, TUBA1B, ECI1, APOBEC3B, IFITM3, RPL12, RPL10A, COX7C,
RPL22L1, DAD1, AIMP2, DDTL, CNPY2, NDUFB11, NDUFA11, NME1, UQCR11, SAA2, C12orf57, HMGA1, GADD45GIP1, PSMG3, TMBIM6, COX4I1, SCG5, ATP5MF, RPL36, BEX2, SEPTIN5, PSMB3, ARPC4-TTLL3, CYSTM1, CMTM3,
RPS11, MIEN1, TNNI3, SELENOM, EIF3K, SDC4, VIM, TSTD1, MRPL41, KISS1, RPL23, TMEM45A

Decreased expression (14):
- MARCKSL1 (MARCKS like 1)
- HNRNPAB (heterogeneous nuclear ribonucleoprotein A/B)
- CALB2 (calbindin 2)
- UBL4A (ubiquitin like 4A)
- DOCK6 (dedicator of cytokinesis 6)
- TMSB4X (thymosin beta 4 X-linked)
- CKAP4 (cytoskeleton associated protein 4)
- TFG (trafficking from ER to golgi regulator)
- SPARC (secreted protein acidic and cysteine rich)
- NIPSNAP1 (nipsnap homolog 1)
- FSCN1 (fascin actin-bundling protein 1)
- KRT75 (keratin 75)
- DNAJC5 (DnaJ heat shock protein family (Hsp40) member C5)
- OLFML3 (olfactomedin like 3)

Gene set: BF-76-AO03_10uM
Dose=10uM, ML SA1 (Novartis, 2880983)
Link: https://pubchem.ncbi.nlm.nih.gov/compound/2880983
